Phenotypic modification gemms effects cancer, PMC4558888 (Table1)
Homo sapiens, Enrichr library Table Mining of CRISPR Studies

Study: PMC4558888
Set type: hits from tables of published CRISPR screens

Genes (15):
FGFR3, SMAD4, PTEN, APC, KLF5, CDH1, CTNND1, PIK3CA, CDKN2C, KLF4, ARID1A, CCND1, TP53, ABCB4, ERBB2
